Set: MIS18A
Species: Homo sapiens
Database: Harmonizome dataset CM4AI KOLF21J CRISPRi Gene Perturbation Atlas
Description: MIS18 kinetochore protein A.  (NCBI Entrez Gene Database, 54069)
Set type: gene perturbation
Association: gene-gene perturbation associations by differential expression of gene A following perturbation of gene B
Measurement: gene expression by RNA-seq

Increased expression (325):
NPSR1, PPP2R5B, HEATR9, SLC16A13, BORCS6, MAMDC4, KCNS1, DPPA3, ACTA2, PHYHIPL, SLC2A5, MDM2, SPNS2, FCGBP, CCL5, CITED1, CASS4, CYSRT1, GRHL3, CPLX4, C16orf54, ARL11, RADX, LOX, MYO1H,
PRSS51, MEI1, C8orf48, ADAD2, MFAP5, RP1L1, MTTP, GDNF, ATG4A, GRXCR2, SERPINA10, CD19, ADAMTS15, DGAT2L6, CHRNG, IZUMO3, ADGRE3, HORMAD2, DEGS2, MID2, TGFB3, LRRC61, SLC44A4, TAS2R19, NR4A2,
BMP2, BMP5, LGALS4, SULT6B1, VCX, TNFSF9, RTP1, SERTM1, CFAP54, FAM9C, LRRIQ4, SHE, BRINP2, TRPV6, RAPSN, CA9, HAS1, GADL1, BAAT, NLRP10, GMFG, KCNIP3, PSCA, CRIP1, CBY3,
TCP11, ZNF804B, SAXO5, NECTIN4, GOLGA6L7, RAG2, SAPCD1, AVPR1B, CCER2, TBC1D3L, BBS9, CSGALNACT1, LMNTD1, TFF3, ZNF441, NGEF, MAP6D1, MISP3, ALPG, ASDURF, SPMIP9, EPCIP, SMIM47, LRRC8C-DT, LOC124904542,
RHEX, CFAP73, CFAP299, INSYN2B, DEUP1, TEKTIP1, RTL5, MINAR2, CCN5, F5, GATA6, PTP4A1, GOLGA6L4, MAG, TSGA10IP, IRF8, PCDHB13, PRB2, KLHL33, TAS2R30, HBA2, ARHGDIB, CD96, MYBPHL, PDE6G,
TMEM235, CXCL16, SCRT2, OR7D2, ZG16B, ASIC4, PABPC1L2B, VCX3A, PGA5, SPAG4, GTSF1, SAA4, RGS22, MYOT, CFAP45, TLR6, NHLRC1, ZNF503, RAMP3, CHRM4, ZMYND10, MGP, PCDHAC1, ARIH1, LRRC36,
BHMT, STAB1, BMX, ZNF366, PCDHGB4, PCDHGB7, EBF3, PRSS54, TEKT5, AQP10, TTC29, SFN, AMER3, POU3F2, NUTM2G, ADIRF, TULP2, AK9, TREH, FZD1, RUFY4, ITGBL1, SHOX2, ENTPD3, PCDHGA4,
PCDHGA2, FOSB, NBPF20, APBB1IP, COL17A1, IGF1, MAP6, FLRT3, CFI, SCUBE3, ADAP1, RSPH10B, ZNF541, LETM2, CXCR5, S100Z, STK38L, CTAGE9, DCLK2, GOLGA6B, CALHM2, SPINK9, SLC6A12, GABRR3, SLC38A8,
PROM2, LPO, TMEM88, ST8SIA4, ANGPTL5, NTNG2, MB, ADAM21, OR10G8, SDSL, IFNK, TMPRSS13, LPA, ASCL5, PFKFB1, HIGD1C, SEZ6L, ABRA, KCNH1, NR1D1, AREG, ISLR2, APOA1, OR52N1, IRX3,
ALLC, ARGFX, PLA2G2A, CIB4, SYTL3, GALNT15, BCAS1, NOS3, CETP, SMPD3, LIF, ADM2, SLC28A1, INPP5D, ACTA1, MYH11, PLA2G15, PRRG4, GARIN1B, TESK2, KLHDC10, DHFR, GNG3, KIF5B, PAK5,
VPS36, PNPLA4, QPCT, MED31, EHD4, USP35, RAB3IL1, IFT88, DDX56, GPATCH2, DRC10, C9orf153, H2AC25, CLTC, PLEKHA2, NF1, GADD45A, RASSF1, EPB41L2, FERRY3, RGL1, VWF, MARCHF6, SPTLC3, C12orf43,
LPIN1, C5orf15, GTF2F2, ABCB4, GNB4, BEND7, SPRED1, ACTR3B, DNMBP, PLEC, ANGEL2, TCEAL7, MXD4, WASL, ERAP1, BMPR2, IER2, ARID1B, DDR1, ENTPD1, FSCN1, RIC8A, MCRIP2, TCEAL8, B4GALT1,
NFKBIA, AAGAB, FBXO41, VPS26C, USP9X, CLTA, PBX1, CCDC43, NCOA7, TCAIM, IER5, UMAD1, CRABP1, TGDS, ATG16L1, ADAMTSL4, SLTM, ZNF273, STRADB, ZNF16, PRMT2IP, FOXH1, ADAMTS17, LRP6, SLX4IP

Decreased expression (120):
MYOZ1, PBLD, FKBPL, GHR, CCDC88B, CIART, FAM167A, LIX1L, SIRT4, AKAP19, C16orf86, NUDT17, PVALEF, GPR171, MAPK8IP2, RBKS, ACSM1, MVK, PLEKHG5, SHISAL2A, TMEM225B, MATCAP1, SEMA4A, HIP1R, ACTL6B,
TBC1D9, SLC12A1, RFWD3, AGT, CRLF2, AKAP5, COL19A1, HRH1, C3orf49, CEBPA, HPCA, WNT4, CER1, FLRT1, IFI35, PFN4, CYP27A1, ILDR2, FAT2, MFSD6L, NPTXR, PRRX2, TIFA, ZDHHC1, NAA40,
KLHL7, CDCA7, DDIT4L, STARD8, CCDC92B, MLLT3, LEFTY2, PLAAT5, RBM43, MMP11, LAMB1, AKR7A2, PIEZO1, DAPK1, ARHGAP21, GALNT12, DIPK1A, FMNL1, JAM2, NOCT, HSP90B1, GOLGA4, PSMD12, ABHD17C, SPATA33,
ZNF518B, RPS19BP1, SPDYE18, GIN1, PLBD2, NCBP2AS2, NIPSNAP1, TANGO2, SCAF1, STPG1, TMEM185A, RAP1GAP, SYPL1, CKAP5, ALG1, FAM161A, ZNF829, FN3K, STAC3, CTC1, RBMS1, UBL7, FBXO7, TGFBRAP1, PES1,
SYNJ2, ANOS1, UGDH, SERGEF, LRPPRC, RBPMS, RMP64, CAMSAP1, ARHGDIA, OPHN1, DSN1, SMG5, CDC7, FAHD2A, UBXN1, MRPL58, MRPL52, GABRG3, COA5, RASEF
